CPC013 HCC515 6H-s1011-10.0
Homo sapiens, Enrichr library LINCS L1000 Chem Pert

Set type: genes differentially expressed after treatment with a drug or compound
Resource: https://clue.io/

Up-regulated or higher (29):
- INPP1 (inositol polyphosphate-1-phosphatase)
- TCF12 (transcription factor 12)
- PTK2B (protein tyrosine kinase 2 beta)
- OAZ2 (ornithine decarboxylase antizyme 2)
- GINS3 (GINS complex subunit 3)
- CHRDL1 (chordin like 1)
- ERBIN (erbb2 interacting protein)
- BTF3P11 (basic transcription factor 3 pseudogene 11)
- MELK (maternal embryonic leucine zipper kinase)
- PLXNA1 (plexin A1)
- CACYBP (calcyclin binding protein)
- TRIM13 (tripartite motif containing 13)
- CEP104 (centrosomal protein 104)
- CA3 (carbonic anhydrase 3)
- CBLL1 (Cbl proto-oncogene like 1)
- JMJD7 (jumonji domain containing 7)
- ALDH1A3 (aldehyde dehydrogenase 1 family member A3)
- HNRNPA3 (heterogeneous nuclear ribonucleoprotein A3)
- ATIC (5-aminoimidazole-4-carboxamide ribonucleotide formyltransferase/IMP cyclohydrolase)
- ISG20L2 (interferon stimulated exonuclease gene 20 like 2)
- OR10J1 (olfactory receptor family 10 subfamily J member 1)
- DUSP14 (dual specificity phosphatase 14)
- DTNA (dystrobrevin alpha)
- NCK1 (NCK adaptor protein 1)
- ECD (ecdysoneless cell cycle regulator)
- CLTA (clathrin light chain A)
- ADH5 (alcohol dehydrogenase 5 (class III), chi polypeptide)
- GNB5 (G protein subunit beta 5)
- CIZ1 (CDKN1A interacting zinc finger protein 1)

Down-regulated or lower (40):
- ACSBG1 (acyl-CoA synthetase bubblegum family member 1)
- ADAMTS7 (ADAM metallopeptidase with thrombospondin type 1 motif 7)
- ALX3 (ALX homeobox 3)
- AMACR (alpha-methylacyl-CoA racemase)
- ANKRA2 (ankyrin repeat family A member 2)
- AQP1 (aquaporin 1 (Colton blood group))
- ARHGAP25 (Rho GTPase activating protein 25)
- ARHGAP35 (Rho GTPase activating protein 35)
- ATP2B1 (ATPase plasma membrane Ca2+ transporting 1)
- ATP5F1D (ATP synthase F1 subunit delta)
- AURKA (aurora kinase A)
- BAHCC1 (BAH domain and coiled-coil containing 1)
- BHLHE40 (basic helix-loop-helix family member e40)
- CA4 (carbonic anhydrase 4)
- CARMIL1 (capping protein regulator and myosin 1 linker 1)
- CHMP6 (charged multivesicular body protein 6)
- CLDN7 (claudin 7)
- CPNE6 (copine 6)
- EMC7 (ER membrane protein complex subunit 7)
- FAM149B1 (family with sequence similarity 149 member B1)
- FDFT1 (farnesyl-diphosphate farnesyltransferase 1)
- HBB (hemoglobin subunit beta)
- HDAC6 (histone deacetylase 6)
- HLA-DMA (major histocompatibility complex, class II, DM alpha)
- HSD17B12 (hydroxysteroid 17-beta dehydrogenase 12)
- IKBKE (inhibitor of nuclear factor kappa B kinase subunit epsilon)
- KAT2B (lysine acetyltransferase 2B)
- KRTAP9-9 (keratin associated protein 9-9)
- LINC01565 (long independently transcribed non-coding RNA 1565)
- NOLC1 (nucleolar and coiled-body phosphoprotein 1)
- OLFML2B (olfactomedin like 2B)
- PHKB (phosphorylase kinase regulatory subunit beta)
- PLEKHH3 (pleckstrin homology, MyTH4 and FERM domain containing H3)
- RAI14 (retinoic acid induced 14)
- SH3BP5 (SH3 domain binding protein 5)
- SMNDC1 (survival motor neuron domain containing 1)
- STX4 (syntaxin 4)
- UBE2J1 (ubiquitin conjugating enzyme E2 J1)
- UBE3C (ubiquitin protein ligase E3C)
- XBP1 (X-box binding protein 1)
